Gene list: MGS994 Murine C2C12 myotube 1h30m diff v 0h diff GSE16992
Species: Mus musculus
Database: Enrichr library SysMyo Muscle Gene Sets
Study: GSE16992
Set type: genes differentially expressed in disease samples or models against controls
Resource: http://sys-myo.rhcloud.com/

Down-regulated or lower (159):
Zfp516 Socs3 L3hypdh Hcfc2 Eri2 Zfp512 Rep15 Rnf114 Jpt2 Arrdc3 Mad2l1bp Isg20l2 Cenpc1 Rsrp1 2310061I04Rik Zbtb11 Smarca2 Exo5 Trim32 Mettl6 Rhebl1 Tnfaip2 Pex26 Bbs1 4933427D14Rik
Rnf113a1 Oma1 Eno2 Snrk Cadm4 Slc19a2 Thap3 Ogt Junb Senp7 Purg Ube2h Fam110a Fam117a Klf3 Tnfsf9 Sprr1a S1pr2 Zbtb4 Thap11 Zmynd8 Ier3 Armcx2 Dcph1 Zkscan3
Tstd2 Zfp874b Josd1 Aasdh Unc119b Sesn1 Stat5b Ccdc61 Ep300 Lurap1 Yeats2 L3mbtl3 Pola2 Nab2 Ticam1 Zfp395 Terf2 Ralgds Ttf1 Oard1 Zfp180 Hes1 Prdm15 Miip Trim11
Efna1 Katnal1 Dhx57 D030056L22Rik Cd34 Zfp217 Kmt2e Pgf Tor4a Lrrc42 Usp33 Kmt2a Pbx2 Pde4b Vps26c Klf10 Tpra1 Tfb1m Cebpb Tsku Trim47 Arhgef39 Pgpep1 Card6 Sertad3
Mogs Atg4d Hoxc13 Chac2 Ttc9c Tob1 Sema4c Tvp23b Zcchc24 Neat1 Ephb3 Taf3 Zfp46 Insig2 Ltc4s Il10rb Fdxr Bivm Rpa1 Itpkc Lrwd1 Six1 Zbtb25 Edc3 Ect2
Gdi1 Phf23 Akirin2 Phf13 Armcx1 Zfp334 Kctd11 Zbtb8a Ahnak2 Dlx1 Socs5 Mex3a N4bp1 Ddit4 Map3k14 Papolg Phf21a Tubb2a Pop1 Irx5 Piga Alkbh2 Id3 Hdhd3 Ccnf
Narf Itpripl2 Sall2 Shox2 Fam193b Ring1 Ca2 Tsc22d3 Dtx2
